TIMMDC1
Homo sapiens, CM4AI KOLF21J CRISPRi Gene Perturbation Atlas, Harmonizome

Up-regulated genes (243):
SCN1B, IGF2, TOMM20, FAAP24, YIF1A, GEMIN8, PPRC1, PCDHGB1, OR2AG1, GALNT7, RPL30, PEAR1, GPR55, DYNC2I1, KIAA1755, AMPD1, DCAF13, RAX, MRPS6, PPEF2, MICALL2, SIX3, RPS15, H2BW2, LRCOL1,
CD160, SERTM2, RAB36, NTRK2, ATP6AP2, MMP20, GAL, MTMR4, FGL1, GPR149, TSNARE1, F2RL2, SMLR1, RPL7, HELT, DYNLRB2, SPAM1, ZNF761, SPAG6, CCL27, C12orf60, C1orf105, SLC37A3, GLUL, C11orf91,
RAD21, NARS2, HMGCLL1, PPP2R2B, SQOR, NPC1L1, DIO3, AFG2B, LAPTM4A, FAU, LRRIQ3, DHRS7, FFAR4, KCNH2, SUN3, FTL, DUSP6, NEUROD2, WDPCP, BTNL3, COXFA4L2, SLC13A2, SF3B6, OTC, TACSTD2,
SPDYC, GREM1, OOSP3, AQP6, SRM, DSPP, CXCR6, AANAT, CCDC178, H3C13, LRRC25, EIF4E3, PECAM1, MUSK, GDPD4, ECH1, IRF5, EGR3, SMIM41, PGM1, CATSPERZ, ABCC11, ISL2, TBL3, POF1B,
NETO1, TMPRSS13, TMEM100, KLLN, STMND1, RIN1, GALP, PLAAT3, CNTF, SPON2, GPR26, IL36G, RNF180, PLAAT4, HSPB9, TYRP1, NDP, NPIPB9, PMP2, URB2, LOXL4, NAALADL1, UQCR11, LDHC, PDCD6,
SLC9A3, FPR2, RNASEH1, TBC1D32, APIP, ARRDC2, RDH5, TEX29, TMPRSS6, OPRL1, RPS24, RPL7A, ARLN, HCN1, SYMPK, RBM26, PCDHA3, RAD52, PSMA8, UTS2R, HLA-DPA1, THYN1, COX5B, APP, PHGR1,
IL1R1, RSAD2, CIMIP4, SPACA3, PFDN2, ERICH6, EXOG, TRIM74, OGFRL1, DMRTC1, GZMM, ANKRD22, FAM9B, TPPP2, TAS2R1, GDF7, HSPA8, PLA2G4E, ERI3, FGFBP1, LGI2, ENDOU, SLC17A3, ARHGAP33, FPR1,
RPS7, MYOT, FSD2, AUH, ACKR2, RPL28, AKAP1, RPL11, PTH1R, ACTR3, RPL26, MRGPRX3, MIP, REP15, HSPA9, ANGPTL4, FAM228A, ZFP36L1, C4orf17, RAP2A, HDAC3, CD6, C18orf63, MARS2, FAM81B,
CD59, TMEM80, TUBA3C, PRSS37, LCNL1, NCBP2, YIPF7, AGR3, GOLGA6D, RUBCNL, ZNF593, ANKS1A, NTF3, ABLIM3, HSPB6, CCDC87, PIP4P2, PSMD13, STX11, TPPP, FMR1, CFAP61, NOG, LRRC70, SLC31A2,
LY6G5C, TMEM158, WIPI2, PITX2, SFTA2, SLC48A1, MED1, ACBD4, PGAM1, STAB1, RNF17, MEOX1, KLHL1, BTC, MYZAP, CCDC17, KIF21A, ADGB
